# Assessment Mode Genx Assessing GSE135943 1

Organism: Mus musculus
Source: Enrichr library RNAseq Automatic GEO Signatures Mouse
Set type: genes differentially expressed between conditions of a GEO RNA-seq study

Up-regulated or higher (250):
Acot1, Invs, Acsl5, Ptges3-ps, Cdk4, Hsd17b11, Fabp3, Gm7335, Topbp1, Vmp1, Capns1, Zswim7, Gon4l, Chrna4, Kdsr, Mogat1, Fbl, Vps29, Ugt1a7c, Actr10, Hspa9, Paqr7, Nabp1, Hsd17b13, LTO1,
Arap2, Acsl1, Dlst, Fyb2, Gm14845, Usp38, Hadha, Lpin3, Rnf7, Dnaaf9, Mrps2, Mtpn, Acaa1a, Mia2, Ddx28, Katna1, Psmc2, Gm44790, Eif5al3-ps, Ate1, Rpf2, Eci2, Pals1, Cep76, Zfp445,
Srsf6, Gtf2h1, Slc52a2, Ndufc2, Eif2s2, Sod2, Zzef1, Gstt2, Sdhd, Ephx1, Skp1, Psmd8, Rpp40, Nipa2, Ehhadh, Tmbim1, Rhbdd2, Rab6a, Gemin2, Celf2, Pigw, Ly96, Nup188, H3c13, Pawr,
E2f8, Rps23-ps1, 9130401M01Rik, Nme1, Tmed5, Apex1, Cyp4a10, Dusp3, Mmp11, Junb, Mybbp1a, Vcp, Top2a, H1f3, Psmc4, Oasl1, Prxl2a, Plaat3, Plin2, Dhx37, Pgs1, Nop14, Acox1, Fcsk, Cd59b,
Gm4332, Epb41l5, Eif1ad19, Gm12346, Atad3a, Hat1, Lpin2, Psma3, Naa20, Psenen, Armh3, Zranb2, Micu2, Abcc4, Gm43578, Mmadhc, Hprt1, Actr6, Qtrt1, Arpp19, Tpr, Fam185a, Arih1, Gm9103, Cct2,
RP23-313J14.7, Hsp90ab1, Ppp1r14bl, Rxrb, Limk1, Drosha, Mtmr2, Bhlhb9, Gm4895, Paip1, Bag1, Acaca, Micos10, Wdr3, Eef1g, Abitram, Anp32b, Sntb2, Oxld1, Krt23, Scarf2, Rps17, Scd1, Lonp1, Ddhd2,
Map2k4, Rab13, Hspa4l, Smap1, Phb2, Gsr, Tmppe, Rps12-ps24, Ugt1a9, Mrpl48, Tafa5, Nae1, Gm3724, Uchl3, Cacybp, Fasn, Mthfd2, Etfbkmt, Pde4d, Lrpprc, Alkbh1, Aldh3a2, Gnai1, Smim26, Ecd,
Pura, Miga1, Ranbp1, Atp10d, Ppia, Ola1, Ythdc2, Tm4sf4, Mkrn2os, Glb1l, Ntmt1, Nudt18, Ctps1, Ik, Cdc42bpa, Picalm, Cox6b2, Bms1, Acot4, Eif5, Ttc1, Kctd3, Ubtd2, 5730480H06Rik, Cmpk2,
Tmeff1, Satb2, AB124611, Phf5a, Fth1-ps, Atp9a, Sinhcaf, Strap, Tmem14c, Ubap1, Mical3, Glrx3, Cd36, Gm28439, Ran, Anxa7, BC005537, Hspe1, Rad1, Shtn1, Sltm, Cd83, Naa25, Ftl1, Slc35f2,
ADSS, Rps27l, Vps53, Nup93, Tmx4, Hnrnpab, Rabggta, Tgoln1, Dclre1a, Cox6c2, Retsat, Cacna1a, Snrpc, Gsk3b, Slc16a1, Rims2, Foxk2, Acadm, Dtd2, Ddx21, Washc4, Smarcb1, Vps37a, Afg3l2, Ly6d

Down-regulated or lower (250):
1810055G02Rik, 4933411K16Rik, Abcb7, Acvr1, Adcy9, Adk, Agt, Agxt, Ahsg, AI837181, Aldh1l1, Ambp, Amdhd1, Amt, Anxa1, Ap2a2, Ap5z1, Apcs, Apoa1, Apoa4, Apof, Apoh, Aprt, Arfgap1, Arhgap28,
Arhgef1, Asgr2, Atg101, Avpr1a, Azgp1, B4galt3, Bbln, BC025446, BC029214, Brip1, C1rb, C1s1, C4b, C8g, Camk1d, Ccn2, Cd3d, Cd81, Cd82, Cdh1, Cdkn1b, Cdo1, Cdpf1, Ciz1, Cldn1,
Clec4g, Col18a1, Cpn2, Cpt1a, Creb1, Ctsh, Cyp2c23, Cyp2c50, Cyp2d40, Cyp2s1, Cyp4f14, Dbt, Ddost, Dexi, Dgcr2, Crp, Dsg1c, E130308A19Rik, Efemp2, Ehmt1, Elf3, Elp1, Enho, Erbb3, Exoc3,
F10, F11, F5, F7, Fah, Fam171b, Fam20a, Fam234b, Fam89b, Fblim1, Fetub, Fga, Fgfr4, Fn1, Fndc4, FUT10, Fzd8, Rgs16, Gfra1, Galt, Gm26596, Gm5424, Gm5871, Gm8893, Gm9816,
Gne, Gpc4, Gpld1, Gramd1a, Gulo, Hapln4, Hebp1, Hgfac, Hnf4a, Hsd11b1, Hsd3b9, Igf1, Il15ra, Inhca, Insig2, Ip6k1, Itih4, Kank3, Kansl2, Khk, Klb, Kng1, Kynu, Lancl2, Ldb1,
Lrp1, Lrrc14, Lrrfip1, Lrtm1, Ly6a, Magi1, Map2k5, Map3k3, Masp2, Mast3, Mfsd1, Mims2, Mkx, Mlh1, Mospd3, Mr1, Msantd2, Mtmr14, Myl9, Myo1b, N4bp2, Nadsyn1, Nat8f7, Ndst1, Ndufaf3,
Nfkbil1, Ninj1, Nlrp6, Npl, Nudt16l1, Pacs2, Parva, Pcdh1, Pcdhgc3, Pde9a, Pemt, Pilrb2, Pla2g12b, Plg, Plin4, Pmm2, Pola1, Ppib, Ppp1r12b, Prodh, Proser2, Proz, Ptch1, Ptprf, Pzp2,
Rab7b, Ranbp10, Rapgef6, Rarres2, Rdh1, Rdh5, Rffl, Rnase4, Rnd2, Rsrp1, Ruvbl2, Samhd1, Scand1, Scarb1, Serpina1b, Serpinc1, Serpind1, Serpinf2, Serping1, Sesn3, Sap130, Sidt2, Slc26a1, Slc26a11, Slc29a1,
Slc34a2, Slc37a4, Slc38a3, Slc41a2, Slc5a1, Slc6a12, Slc6a13, Slc8b1, Smarcc2, Smim19, Smim22, Snai2, Sned1, Spata13, Spry4, St3gal1, Stat3, Sult1a1, Sult1b1, Sult5a1, Tango2, Tapbp, Tapt1, Tbc1d10a, Tent4a,
Tent5c, Tex264, Timm10b, Tmem44, Tnfaip8l1, Trf, Tspyl3, Tti1, Ttll4, Tuba4a, Ube2r2, Ubl7, Urad, Usp21, Vtn, Wdr91, Yju2b, Zbtb16, Zbtb22, Zc3h18, Zfand4, Zfp11, Zfp383, Zhx3, Znrf1

Study: GSE135943
